Organism: Homo sapiens
Source: Harmonizome dataset LINCS L1000 CMAP Chemical Perturbation Consensus Signatures
Set type: small molecule perturbation
Association: gene-small molecule associations by differential expression of gene following small molecule perturbation
Measurement: gene expression by L1000 assay

Increased expression (80):
- PROS1 (protein S)
- NFATC3 (nuclear factor of activated T cells 3)
- POU4F1 (POU class 4 homeobox 1)
- QDPR (quinoid dihydropteridine reductase)
- BSPRY (B-box and SPRY domain containing)
- AGL (amylo-alpha-1,6-glucosidase and 4-alpha-glucanotransferase)
- SLC9A5 (solute carrier family 9 member A5)
- IKZF2 (IKAROS family zinc finger 2)
- KCNK3 (potassium two pore domain channel subfamily K member 3)
- RNF41 (ring finger protein 41)
- CYP11B2 (cytochrome P450 family 11 subfamily B member 2)
- NSDHL (NAD(P) dependent 3-beta-hydroxysteroid dehydrogenase NSDHL)
- POF1B (POF1B actin binding protein)
- SCD (stearoyl-CoA desaturase)
- MLXIPL (MLX interacting protein like)
- STAT5B (signal transducer and activator of transcription 5B)
- RPL10 (ribosomal protein L10)
- SMAD3 (SMAD family member 3)
- MBTPS1 (membrane bound transcription factor peptidase, site 1)
- NDP (norrin cystine knot growth factor NDP)
- ARHGAP6 (Rho GTPase activating protein 6)
- MTOR (mechanistic target of rapamycin kinase)
- LIPG (lipase G, endothelial type)
- PAN2 (poly(A) specific ribonuclease subunit PAN2)
- SETD1A (SET domain containing 1A, histone lysine methyltransferase)
- FEV (FEV transcription factor, ETS family member)
- FOXK2 (forkhead box K2)
- FABP3 (fatty acid binding protein 3)
- DDX42 (DEAD-box helicase 42)
- HDAC9 (histone deacetylase 9)
- RRP8 (ribosomal RNA processing 8)
- CRYBG2 (crystallin beta-gamma domain containing 2)
- ST8SIA5 (ST8 alpha-N-acetyl-neuraminide alpha-2,8-sialyltransferase 5)
- UCP1 (uncoupling protein 1)
- LRP3 (LDL receptor related protein 3)
- CUEDC1 (CUE domain containing 1)
- ACAT2 (acetyl-CoA acetyltransferase 2)
- ESR2 (estrogen receptor 2)
- INSIG1 (insulin induced gene 1)
- CAMK2N1 (calcium/calmodulin dependent protein kinase II inhibitor 1)
- POU3F1 (POU class 3 homeobox 1)
- PALMD (palmdelphin)
- NR2F1 (nuclear receptor subfamily 2 group F member 1)
- PEG10 (paternally expressed 10)
- RETN (resistin)
- ADGRF1 (adhesion G protein-coupled receptor F1)
- TFAP2B (transcription factor AP-2 beta)
- HMX1 (H6 family homeobox 1)
- MSMO1 (methylsterol monooxygenase 1)
- NME1 (NME/NM23 nucleoside diphosphate kinase 1)
- ALDOC (aldolase, fructose-bisphosphate C)
- SDR39U1 (short chain dehydrogenase/reductase family 39U member 1)
- CYP11B1 (cytochrome P450 family 11 subfamily B member 1)
- ACACA (acetyl-CoA carboxylase alpha)
- DNASE1L2 (deoxyribonuclease 1 like 2)
- SLC18A1 (solute carrier family 18 member A1)
- GNAT1 (G protein subunit alpha transducin 1)
- FAIM2 (Fas apoptotic inhibitory molecule 2)
- MVD (mevalonate diphosphate decarboxylase)
- TESC (tescalcin)
- CARTPT (CART prepropeptide)
- PDE1B (phosphodiesterase 1B)
- NPHP4 (nephrocystin 4)
- DDX60 (DExD/H-box helicase 60)
- FRK (fyn related Src family tyrosine kinase)
- IDI1 (isopentenyl-diphosphate delta isomerase 1)
- TBXAS1 (thromboxane A synthase 1)
- MTHFR (methylenetetrahydrofolate reductase)
- TAF1 (TATA-box binding protein associated factor 1)
- PGD (phosphogluconate dehydrogenase)
- EIF4G3 (eukaryotic translation initiation factor 4 gamma 3)
- LDLR (low density lipoprotein receptor)
- CTNNBIP1 (catenin beta interacting protein 1)
- CNPY4 (canopy FGF signaling regulator 4)
- TARBP1 (tRNA guanosine 2 -O-methyltransferase TARBP1)
- LSS (lanosterol synthase)
- CELF3 (CUGBP Elav-like family member 3)
- CCNL2 (cyclin L2)
- PIWIL1 (piwi like RNA-mediated gene silencing 1)
- CD28 (CD28 molecule)

Decreased expression (42):
- TNIP1 (TNFAIP3 interacting protein 1)
- GLI2 (GLI family zinc finger 2)
- CDYL (chromodomain Y like)
- OSGIN2 (oxidative stress induced growth inhibitor family member 2)
- SEPTIN11 (septin 11)
- SNX10 (sorting nexin 10)
- TMEM109 (transmembrane protein 109)
- HTATIP2 (HIV-1 Tat interactive protein 2)
- IL15RA (interleukin 15 receptor subunit alpha)
- PPP2R3A (protein phosphatase 2 regulatory subunit B''alpha)
- IMPA2 (inositol monophosphatase 2)
- IL7R (interleukin 7 receptor)
- DNAI2 (dynein axonemal intermediate chain 2)
- MYO15A (myosin XVA)
- SLC20A1 (solute carrier family 20 member 1)
- BPHL (biphenyl hydrolase like)
- RHD (Rh blood group D antigen)
- GYG2 (glycogenin 2)
- RAB17 (RAB17, member RAS oncogene family)
- GM2A (ganglioside GM2 activator)
- FLT3 (fms related receptor tyrosine kinase 3)
- ZNF217 (zinc finger protein 217)
- HPS6 (HPS6 biogenesis of lysosomal organelles complex 2 subunit 3)
- DNAI1 (dynein axonemal intermediate chain 1)
- CRLF3 (cytokine receptor like factor 3)
- MTMR8 (myotubularin related protein 8)
- ADRA2A (adrenoceptor alpha 2A)
- HIVEP2 (HIVEP zinc finger 2)
- RNF8 (ring finger protein 8)
- GADD45B (growth arrest and DNA damage inducible beta)
- SYNGR3 (synaptogyrin 3)
- ACKR3 (atypical chemokine receptor 3)
- SOCS3 (suppressor of cytokine signaling 3)
- ZNF257 (zinc finger protein 257)
- CDIP1 (cell death inducing p53 target 1)
- HMGCS2 (3-hydroxy-3-methylglutaryl-CoA synthase 2)
- CLINT1 (clathrin interactor 1)
- ARHGAP44 (Rho GTPase activating protein 44)
- KIF3B (kinesin family member 3B)
- RBKS (ribokinase)
- ZNF250 (zinc finger protein 250)
- OSBPL11 (oxysterol binding protein like 11)

Set: BRD-K48668625
